Gene list: Genes Down-Regulated In HttQ74 Changed Genes After 5 D Of Induction In PC12 Cells GSE10581
Species: Homo sapiens
Database: Enrichr library HDSigDB Human 2021
Study: GSE10581
Set type: gene signatures collected for Huntington's disease research
Resource: https://www.hdinhd.org/

Genes (516):
A3GALT2, ABCA7, ABHD14B, ACOX1, ACSL3, ACY1, ADAM17, ADHFE1, AFAP1, AGO2, AK4, AK4P3, ALK, AMT, ANAPC5, ANKRD9, ANO10, ANO6, AP1G2, APEX2, APOBEC3B, APOBEC3D, APOBEC3F, APOBEC3G, APOBEC3H,
APOC2, ARFGAP1, ARHGAP18, ARHGEF3, ARPC3, ARPP19, ASL, ATP5F1D, ATP6V1G2, ATRIP, AURKA, AXIN2, AZIN2, BAHD1, BCAR3, BCAT2, BCDIN3D, BCL2L1, BDH1, BEGAIN, BLCAP, BMF, BMP1, BMP4, C1QTNF4,
CAMK2N1, CAMTA1, CBX6, CCDC14, CCDC51, CCDC61, CDC20, CDC26, CDK18, CDK6, CDKL3, CERK, CES2, CFAP61, CHAF1B, CHAT, CHEK2, CHI3L1, CHRNB1, CIB1, CISD3, CKLF, CLMN, CLPB, COA3,
COA8, COMMD9, CORO2A, CORO2B, CRIPT, CRK, CRYBA2, CS, CSGALNACT1, CSRP1, CSRP2, CTC1, CTRL, CXXC1, CYB5R4, CYP20A1, CYP2D6, CYP2D7, DARS2, DBNDD2, DDT, DDTL, DESI1, DGKA, DGKH,
DHCR7, DHX58, DISP2, DISP3, DLD, DNAAF5, DNAJC14, DNAJC24, DNPEP, DOK4, DPAGT1, DPP6, DPP9, DRC12, DRC2, DRG1, DTX3, DUOX2, DUSP22, ECHS1, EEF1B2, EEF2, EFNA2, EFNB3, EGF,
EGLN1, EIF3D, EIF3F, EIF3H, EML3, EMP3, ENGASE, EPS8L2, ERCC1, ETFB, ETS2, ETV2, EXOSC9, EZR, FAM163A, FANCE, FBXO22, FDFT1, FDXR, FEV, FEZF2, FHL3, FN3K, FURIN, G3BP2,
GAB2, GAB4, GALE, GAS2L3, GMEB1, GMFG, GNB5, GNL2, GNPAT, GOLGA5, GPKOW, GPR139, GRK4, GSE1, H2BC5, HAND1, HEATR5A, HID1, HLA-DMB, HLA-DOA, HM13, HMGA1, HNRNPAB, HNRNPDL, HOMER2,
HOXC6, HP, HPR, HPS1, HUNK, IFNA1, IFNA10, IFNA13, IFNA14, IFNA16, IFNA17, IFNA2, IFNA21, IFNA4, IFNA5, IFNA6, IFNA7, IFNA8, IFRD2, IFT27, IGBP1, IGBP1C, IKBKB, IL10RB, IL31RA,
IMP4, ING2, INHBA, INSL3, IRF2BPL, IRF9, IRS2, ISYNA1, IVD, IWS1, KCNC1, KCNC3, KCNG2, KCTD14, KCTD16, KDM6B, KIAA1755, KLF6, KRT7, LARGE1, LBX2, LDHA, LENEP, LEO1, LRP1,
LRWD1, LSG1, LTA4H, LTK, LYPLA2, MAD2L1BP, MAD2L2, MAEA, MAGED2, MAGI3, MAGIX, MAPK3, MBD1, MDC1, MEGF10, MEGF11, METRNL, MFSD2A, MIX23, MKI67, MKS1, MLPH, MPDU1, MPST, MPZL1,
MRPL48, MRPL58, MRPL9, MRPS15, MS4A6A, MS4A6E, MTIF2, MVD, NAALAD2, NAALADL2, NDUFAF6, NDUFB8, NDUFS8, NEGR1, NFATC2IP, NIM1K, NIPSNAP3A, NIPSNAP3B, NLRP1, NME6, NOTUM, NOXA1, NPRL2, NR2C1, NRARP,
NSF, NSG1, NSMCE1, NTAQ1, NUDT7, NUP42, OCM, OCM2, OGDH, OGFOD3, OLFM1, ONECUT1, OPA1, OR5W2, ORAI1, OSBPL11, PABPC4, PBXIP1, PCBP3, PCGF2, PCNX1, PCYT2, PDE4B, PDE7B, PDIA2,
PDP1, PEDS1, PEDS1-UBE2V1, PELO, PER1, PFKFB4, PFKL, PIGL, PIN1, PITHD1, PKIG, PLCD1, PLEKHH1, PLOD3, PLXNB1, PMM2, PNKP, POGK, POLB, POMGNT2, PPM1L, PPRC1, PRAF2, PRDM7, PRDM9,
PRICKLE3, PRKAR2A, PRKCI, PRKD2, PRORP, PRPF40B, PRPSAP1, PRRC1, PSMB8, PTBP3, PTGER4, PTPRU, PTRH2, PUM3, PUSL1, QDPR, RAB13, RAB15, RAB37, RACGAP1, RAE1, RANGRF, RASD2, RCBTB2, RDM1,
REPS1, RGL2, RGL3, RGS9, RINT1, RMI1, RNF125, RPH3AL, RPL13A, RPL15, RPL18, RPL21, RPL24, RPL6, RPS10, RPS15, RPS16, RRAS2, RRP1B, RSPH1, RSPH9, RTN2, S100A13, S100A6, S1PR5,
SAMM50, SASS6, SBF2, SCTR, SEC24A, SEC24D, SEMA4D, SERINC5, SEZ6L2, SGPL1, SH3GLB2, SH3RF1, SHB, SHC1, SHISAL1, SIRPA, SIRPB1, SIRPG, SLAMF9, SLC11A2, SLC16A1, SLC18A1, SLC25A30, SLC25A38, SLC28A2,
SLC37A1, SLC38A6, SLC39A6, SLC5A9, SLC66A2, SLC8B1, SLFNL1, SLX1A, SLX1B, SMAD4, SMAGP, SMARCAL1, SNAP91, SNTB1, SNX18, SPECC1L, SPICE1, SPOUT1, SPTBN4, SRP68, SRPK1, SRRM1, SSBP4, SSR4, STARD4,
STX1B, SULT2B1, SUOX, SUSD1, SYP, TAGLN2, TALDO1, TAS2R13, TBCB, TBCD, TDRD5, TDRD9, TEAD2, TEAD3, TEC, TEF, TEKT2, TEP1, TESC, TFPI, TGFB1, THOC6, THRA, TIAM2, TIMELESS,
TIMP1, TLCD3B, TM7SF2, TMCC3, TMEM11, TMEM150A, TMEM161A, TMEM64, TMPRSS7, TP53I11, TP53INP2, TPM1, TRIM46, TRMT6, TRPM4, TRPV2, TSHZ3, TSNAX, TSPAN1, TTC12, TTF2, TUFT1, UBE2L6, UBE2Q2, UMODL1,
UNC13C, UQCRFS1, UQCRFS1P1, UROD, USP2, USP39, VAMP5, VAPB, VILL, VPS16, VTCN1, WDR27, WDR5B, WIPI1, WSB2, XKR7, XPNPEP1, XPNPEP2, XRCC5, XYLT2, YBX1, YIF1B, ZBTB14, ZDHHC7, ZEB1,
ZFAND2B, ZFAND6, ZHX2, ZMAT2, ZMAT5, ZMYND10, ZNF202, ZNF219, ZNF436, ZNF496, ZNF511, ZNF512, ZNF580, ZNF593, ZNHIT1, ZPBP2
